BRD-U33728988_-666_SKB_24.0_h_10.0_um
Homo sapiens, Harmonizome dataset LINCS L1000 CMAP Signatures of Differentially Expressed Genes for Small Molecules

Set type: small molecule perturbation
Association: gene-small molecule associations by differential expression of gene following small molecule perturbation
Measurement: gene expression by L1000 assay

Increased expression (226):
N4BP2L1, IFITM1, MARCHF6, EIF5, ID4, ABL1, SRD5A1, PER3, TOB1, CLU, APPBP2, DDC, GPX2, RLF, ARL4C, TGIF1, CCDC93, RETREG2, NFKBIA, ELF3, ZCCHC8, EPHX1, NPC1, IMPA1, NAMPT,
CKS2, IFIH1, NRIP1, PTP4A1, SPAG9, MED13, ATP6V1C1, COG4, WDR19, GATA6, TSC22D3, SMPDL3A, RBM47, SPINK1, ACVR1B, SECISBP2L, FNTA, CEBPD, FZD5, SLC20A1, ARID4B, AMDHD2, GADD45B, KLF9, TXNRD1,
SLC30A1, MMP14, GABARAPL1, AHNAK2, KBTBD2, PELI2, ZNF451, UBE2C, TSC1, DRC9, KIDINS220, CBLB, ZNF292, RSRC2, FEM1B, TBC1D15, UPP1, BANP, RYBP, PPM1D, FZD7, COBL, PPFIBP2, CTSL, SPRY2,
HLA-DQA1, LEPR, PPP1R15A, UBR5, ETS2, MAP3K8, ZFP36L2, CHI3L1, N4BP2L2, BMP2, PIM1, TKTL1, 1060P11.3, GCLM, CCNL1, PLSCR4, SAT1, BIRC2, MT1F, ATF3, SLC2A3, SENP6, DUSP4, PHF3, SOD2,
ZFAND5, CFD, TXNIP, RNMT, RPS6KA5, FOSL1, RIOK3, CLDN3, H3-3B, FRAT2, JADE2, GADD45A, NTS, KLF5, SDC4, BRD2, SETD2, MCOLN1, SRSF7, UBAP1, UBXN7, CREBBP, PLPP3, TMT1A, GEM,
SIRT1, RAE1, STOM, INSR, WEE1, REG1A, ARL8B, NCOA2, ZCCHC14, KLF4, SEC24B, EDNRB, CLEC2B, ABCA1, ANPEP, ACKR3, NR1D2, STAG2, CXCL14, AKR1C3, RBBP6, SWAP70, DNAJB2, SLC3A2, IL6R,
UPF2, SELENOP, GOSR1, FOXO1, EP300, RB1CC1, ATF4, KLHL24, PIK3IP1, IL1R2, SOX9, PRKAB1, MAP3K4, TPP1, MXI1, TLR4, RBM15, RNASE4, KHDC4, BTG1, ARL4A, SIRPA, DYRK1A, HES1, EIF1B,
CHIC2, ACBD3, IST1, RRAGC, NBR1, TNPO1, KLHL21, GNPDA1, YTHDF3, ARFGEF2, KYNU, COQ8A, MAFF, JMJD1C, ZNF217, ADD3, DDIT3, FNBP4, TLE1, DDB2, GLUL, SLC5A3, GALC, ABHD4, TIPARP,
CDKN2AIP, CDC14B, DUSP3, HBP1, IRS2, TUT7, PER2, SERPINB9, EFNA1, ZNF24, CDKN1B, SLC19A2, PHIP, KDM7A, CDCA4, SIK3, HMOX1, PUM1, KLF10, ENPP2, MYC, KAT6A, ANG, MAFB, MRPS30,
YTHDC1

Decreased expression (179):
ACTA1, ACTC1, ACTN2, ADAM9, ADGRF5, ADGRL2, ADSL, AEBP1, AIDA, AMIGO2, ANOS1, ANXA3, ANXA6, ARG2, ARHGAP29, ARL6IP5, ASNS, ASPH, ATP2C1, BCHE, BGN, CALD1, CAMK2N1, CAP2, CAPG,
CAV2, CCN1, CCND1, CCT2, CD24, CD47, CHRNA1, CKAP4, CKM, CLIC3, CNN3, CPM, CSRP2, CYP4B1, DAG1, DBN1, DDIT4, DEGS1, EEF1A2, EGLN3, EIF4EBP1, EIF5A, ELOVL6, ENC1, FASN,
FHL1, FKBP14, FXYD5, G0S2, GDE1, GLRX, GPX3, GSTM3, HMGCS1, HOPX, HSPA1A, HSPA8, IDH2, IGFBP5, INPP4B, ITGA4, KDELR2, KDELR3, KLHL41, KRT18, KRT19, L1CAM, LAMB1, LAMP5, LAPTM4B,
LIMCH1, LOXL1, LRRN3, LYZ, MAGEH1, MALL, MAOB, MCAM, MEF2C, MGP, MLLT11, MPZL2, MSMO1, MTHFD2, MXRA7, MYCBP, MYH10, MYH3, MYH8, MYL1, MYL11, MYOZ2, NAP1L1, NES, NETO2,
NME1, NMU, NNAT, NR2F1, NXN, PALLD, PCOLCE2, PDE8B, PDIA4, PDLIM3, PGK1, PHGDH, PHLDA2, PIK3R1, PNP, PPA1, PPIC, PPP1R14B, PRSS23, PTN, PYCR1, RBP4, RCN1, RDH11, RHOBTB3,
RPN2, RRM2, RTN1, S100A11, SCD, SDC2, SEL1L3, SEMA3C, SH3BGRL3, SKIC8, SLC25A6, SLC38A10, SLC39A6, SLN, SLPI, SMYD3, SOX11, SPARC, SQLE, SSR3, STS, STXBP6, TACSTD2, TARP, TARS1,
TBC1D9, TCF4, TGFB1, TGFBR2, THBS2, TIMP3, TMEM100, TMEM45A, TMSB15A, TNC, TNNC1, TNNC2, TNNI1, TNNI2, TNNT1, TPM1, TPM2, TPM4, TSPAN13, TTN, TUBB, TUBB6, TWF2, TXNDC15, TYMS,
UCP2, UXS1, VTCN1, YWHAB
